Organism: Homo sapiens
Source: Harmonizome dataset LINCS L1000 CMAP Signatures of Differentially Expressed Genes for Small Molecules
Set type: small molecule perturbation
Association: gene-small molecule associations by differential expression of gene following small molecule perturbation
Measurement: gene expression by L1000 assay

Increased expression (39):
1060P11.3, ADAMDEC1, ATP11B, BCL11A, CASP1, CCND2, CCR2, CD200, CD44, CXCL10, CXCL11, DACH1, DKK3, DPYD, DST, DUSP5, EFHD1, FEZ1, FHL1, GPNMB, HOPX, HSD17B6, IGFBP7, ITGA8, KLF4,
KRT15, MDFIC, MEF2C, MTSS1, PRNP, RCAN2, S100A8, SGK1, SLAMF7, SPARC, SULF1, TMEM158, TNFSF10, XIST

Decreased expression (13):
ABHD2, HOXC6, IGF1R, IGFBP4, NR2F6, RPS4Y1, SCD, SLC6A14, SOX4, TFF1, TFF3, UCP2, VAT1

Gene set: BRD-K45542213_-666_MCF7_24.0_h_10.0_um
